GSE207514,GSE207515 1 V 3 ACETYLCYSTEINE HUMAN
Homo sapiens, Enrichr library RummaGEO DrugPerturbations 2025

Study: GSE207514, GSE207515
Set type: genes differentially expressed after treatment with a drug or compound
Resource: https://rummageo.com/

Up-regulated or higher (1323):
ANKRD10, IST1, NKAIN4, STAMBPL1, NEO1, CFAP73, DCC, IRAK1, SLC38A3, RGS22, SEPTIN9, TMC5, LYZ, DHX40, CDK5R1, FGF12, NFKBIA, CNTNAP4, LOC102724428, TMEM59, PARP8, ADPGK, ANO2, ZNF275, SLC29A1,
THSD4, RPL17-C18orf32, CD83, PPARA, CYP4X1, NR2F1, RNASEH2A, C17orf75, MFSD8, KCNK2, RAMP1, PRR20G, LCA5L, STK10, UNC5C, RBM24, SKAP1, MACROD2, MCHR1, RSPH1, HOXB2, N4BP2L1, PINK1, BGN, CRH,
DUSP16, SLC46A1, ARRB1, SMPDL3A, HSH2D, HMGCS2, DTX3L, SOWAHC, PIGC, TPD52L2, SEMA3B, FAM110B, IL3RA, CAPN9, B4GALNT2, KLHL38, SLITRK6, HACE1, LRP12, FRMD8, AK8, TAF1A, KEAP1, TGFB1, EFHD2,
ZNF862, ZBTB47, ITGB8, SSX5, ST13, SSX2B, VDAC1, RETREG3, ELOF1, TMEM127, ANKRD30A, SORBS1, RSPO3, PVALB, JRK, KAT14, NCMAP, TSPAN1, CPQ, ZNF614, KLK2, ZNF74, H4C15, FAIM2, FAM167A,
CCDC159, DCAF4L2, SFXN3, ZNF398, ARMC9, BRME1, DUSP11, ID1, FAM110C, PSIP1, ZNF610, STMN3, KDM4C, POLR3H, CIMAP3, UBXN10, ZNF98, HTR1A, PCDHGB5, C1QTNF1, EIF4EBP1, ACYP2, IP6K1, SLC9A7, RAB7B,
PTPN9, FOXC1, INSM1, PIK3R1, MUCL1, MAP3K20, ACOX2, C5AR2, IL16, GPR3, NBPF4, DEGS2, PRSS23, TEX52, KLHDC2, CACNA1C, ZBTB7C, TMEM80, ENKD1, MAGEA8, ANTXR2, CYP4F22, CAMK2N1, FAM174B, RNF152,
SPTLC2, PACRGL, SCUBE3, SH2D4B, NBDY, SNED1, NPPC, GLOD4, UCK2, OGN, CRKL, CNIH1, OLFML3, ARHGDIG, PDZRN3, GRAMD2A, ETV1, TAS1R3, ENOX1, NMNAT2, TMEM232, NPY1R, P3H4, CGREF1, LEMD1,
GRB14, MXI1, BOD1, MAPKAPK5, PLAAT4, LURAP1L, ST20-MTHFS, SCLY, BRIP1, ATP7B, TIPARP, BLCAP, EEF1AKMT3, KIF16B, LZTFL1, VWA5A, SLC25A17, LHX9, WDR35, USP27X, CAMK1D, HSPB8, TAF4B, SYT5, AMFR,
TRIM27, BBC3, C5, MSRB3, FAM219B, PLAAT2, FOS, B3GALT5, NUDT4B, ZNF345, ADAMTS15, PRDM6, FXYD3, DDTL, MMRN2, ERBB4, CBX6, IRAK2, L1CAM, CFAP68, TMEM154, VIPR1, SPEF2, DCP1B, MAPK14,
AVPR2, SUSD4, SLC7A8, APOC1, SHC2, FBXW8, KLHL35, ADORA1, IDS, IL2RB, SNPH, FTCDNL1, SLC6A17, TRIM35, MYO3A, CLU, SSX2, SPINK7, ITM2A, PSTK, GOLM1, C3, ZNF549, TMC3, NTN4,
KLF14, PELI1, CFAP70, NAT8, LINGO1, TDO2, TPBG, NFATC2, LOC102724023, TMEM242, CD300C, KALRN, CYB561D1, CCDC146, NDNF, RNF227, EAF1, TENT5C, UGDH, NONO, DNMBP, CSF3R, RNF146, TNNC1, XPR1,
PPP1R16B, CYP4V2, SEC24D, PRR15, MANEAL, TRPV6, BCL7A, GLYCTK, STEAP4, PADI3, NUDT4, GNPTG, FYN, CLN8, OSBPL7, NEK5, ASB13, RBM47, ABCA13, ABTB2, MYC, NAB2, TMOD2, SLC49A3, CALHM3,
HSD17B1, SPATA33, LETM2, ALDH5A1, CPA6, BRINP1, JARID2, MLF1, ABCA1, NR2C2AP, SAP30L, WIPI2, KRTAP3-2, SRPRB, PCED1A, BRAF, CYP2B6, NXPE3, UGT2B11, KRT32, HNMT, GABRB3, TLL1, AFF2, AP3B2,
ABCC12, KLHDC10, CFAP263, FZD7, TMEM87A, TMEM35B, GGT7, PCDHGA7, C6orf89, VAX2, DTX4, ZNF496, SEC14L2, ACVR2B, RMND1, EPB41L5, DEPP1, MPZ, FOXN4, MAGEA3, MGLL, FBXO31, C22orf31, DNAJB6, SCAMP5,
JMY, TIMP1, APP, AMBP, KLHL23, GLRA3, PRXL2A, TBX3, CHST9, TRPA1, GLIS1, SLC2A9, MARCHF3, GRTP1, RNF170, CNNM3, CRABP2, BCHE, LMNB2, SLC44A5, ABRAXAS1, OAS2, SCARA3, GPR137B, SLC43A1,
P2RX2, AMPD2, DNAI4, TMEM97, SNAP29, TSG101, MMP16, EIF2S3, HMGN4, CBX7, EPOP, GJA3, PLEKHG4, NSUN4, LCMT1, PISD, CD36, JPH2, LRP2, SMPD3, VWA3A, MCOLN1, DCLK2, PTAFR, PEG10,
ALDH3B2, HS3ST6, KRTAP3-3, CCL5, AKAP10, INPP4B, ZSCAN18, PADI2, ZNF616, CPNE7, TM2D1, ZNF728, TTLL9, DNAAF2, XKRX, NRIP1, SLC25A14, EFHC1, SPTSSB, TOMM20, MTX2, KCTD6, KIAA0040, SLC16A5, STX11,
MLC1, LRRC27, RASL11A, DOCK10, GLB1L2, RAB31, NOS1AP, ULBP1, SPRY2, SLC4A7, OSBPL9, MEGF10, MYEOV, SNCB, PRDM1, RPL4, TMEM108, AGR3, CDNF, KLK6, FOXK1, ZFP36L2, GRIK3, CCL3L1, RUNDC3A,
VAV3, EPHX2, SOX13, NAXD, SPRED2, LPCAT1, RHEBL1, GPAT3, WT1, STOX1, ZNF136, GPR75-ASB3, NEK11, LHFPL2, FAM50B, TLE6, ZNF776, N4BP1, CDPF1, SPRED1, LOXHD1, HMG20A, TSC22D1, SCGB2A2, BEGAIN,
OGFOD1, IFT52, YPEL3, DSCAM, TRPS1, RENBP, NABP1, ATP6V1C2, TCAF2, TSPAN15, TSTD2, METAP1, CREBRF, CRADD, ASPNAT, ZNF24, LMCD1, ZNF586, ROBO2, PPP1R3C, TFAP2B, CALCOCO1, CTDSP1, BPIFB1, TBC1D14,
CTSO, AMIGO1, RRAGB, SPIN2B, KCNG4, YEATS4, LAPTM5, HSF2BP, PUDP, DUSP5, PLP1, EPC2, IER5, EIF3M, TSPAN5, PPP2R5A, LRRN3, PLK3, PARP3, GTF2IRD2B, SACK1F, ARHGAP4, RNPS1, PIGP, KCNK15,
ERO1B, EYS, ALG1, UBALD2, BDNF, SH3BP5, LONRF2, TMEM63C, PCDH9, NCOA4, AOC1, TCEANC, ISCA1, SOS1, SPRY4, KBTBD3, ABCA12, SMARCC1, SLC38A9, PPP1R1B, RAB40B, GNAT3, NATD1, ARMCX6, NOCT,
TMX4, MS4A15, TTC12, SCYL3, ARHGAP17, GOLT1A, ATAT1, TMC4, SPICE1, DOK7, TMEM117, FGD5, INSR, C9orf43, LGR4, F8, HSPA13, HS6ST1, S100A7, ENTREP1, CAPN11, ARK2N, PDK4, GDF15, A4GALT,
GUCY1A2, LHCGR, SLC16A6, TCEAL6, EDIL3, CTSB, BSN, C2orf72, PDE4D, WDR45, ADARB2, COQ8A, PITRM1, RPRD1B, MSL3, RAB11FIP1, NME5, TTC8, VKORC1L1, B4GALT5, CYB5R1, TMPRSS6, EMX1, SEMA6C, TMEM68,
CXCR4, FUNDC1, SPARC, TRAPPC2, SLC45A1, GKN1, PABPC1, PLK2, TBC1D15, FABP4, FAM114A2, PIP4K2B, BEX2, ANGPT1, MFSD2A, SDK2, TP53INP1, SERPINA3, UTP23, DNAJC5B, ARTN, LITAF, CDYL2, TMEM185A, CDC42EP3,
BCAR3, NHLRC4, CDON, PDPR, HS3ST3B1, GRAMD4, GRM4, TRAF6, SGCB, GP2, FNTA, IGFBP7, BEX4, DEDD2, CD46, NDUFA2, VSIG10, MOCS1, TMEM43, TPCN1, RBM11, NSMCE3, RERG, CDK7, PFKFB3,
ZNF641, ZNF19, LRATD2, GUSB, MAOA, ARHGEF6, RAPGEF1, SRSF6, SLC5A8, PITHD1, GAS7, NEURL1, LAMA4, GBP4, BRSK1, FLRT3, SLC39A8, C1GALT1C1, KCTD3, ATXN7L3B, MDGA1, SLC22A4, ZNF396, GALNT6, B3GNT8,
SEPTIN10, IRF5, ARHGAP29, GRSF1, ANKRA2, SMIM20, PTPN1, ZNF140, TCP11L2, KAZN, BFSP2, PSMF1, SMAGP, FAM120B, TOP1MT, MAFG, CPA4, SLC47A1, CCN5, EIF4E1B, NCAM2, FAM32A, GULP1, PGPEP1, C1QL4,
ZNF830, TYRP1, KHNYN, PLEKHA4, CSRP1, ZNF461, ARID3A, FGD3, HNRNPA1, DEPTOR, LIPM, ACER3, ST8SIA6, KCTD17, BACH2, FAM161B, CFAP300, LY6E, ARNT2, TUBA3C, EFHC2, RAP1GAP2, EDARADD, CEACAM1, TMEM26,
NBR1, KRT23, CENPV, STMND1, PLXDC2, OTUD5, ZNF613, CCDC177, BMP5, SELENOV, FASN, FBXO25, FAM43A, TANK, PDZD4, MYLIP, RTN1, MMEL1, NAP1L1, DRD2, HOXC13, MAT2B, SLCO4A1, ADHFE1, FAM47E-STBD1,
S100A7A, SPIN3, TNFSF10, PRAME, TTC5, WDR13, TGIF2, FBXL20, IRX3, SLC6A14, ACVR1B, CEACAM6, CTSH, TSC22D3, CFAP43, KATNA1, PDE4B, ABCC11, CTDSP2, PHLDA1, STARD5, IRF6, LAMP3, SRD5A1, LGALS8,
KCNH3, TNFRSF11B, CHRNB2, ANKRD40, UBQLN4, CEMIP2, SLC9B2, PCDHA3, FUT1, ETV5, SLC38A1, CMTM7, TFB2M, NDP, LIN28A, SLC20A1, H2BC21, CHAMP1, FNIP2, POLR3C, ZCCHC3, ZNF622, DPH2, RBBP4, ITGB6,
SEMA4C, CABLES1, SPINK13, AZIN2, BTG2, IQCK, CHMP7, GMNN, ZNF740, SLC41A3, RTL6, GGACT, RCL1, CDK8, LKAAEAR1, C1QA, CCDC25, PLAAT3, ZNF490, ZNF517, TBP, FLT1, PRKN, KCNC4, PXK,
PAGE5, POGLUT1, B3GALT9, H2AC25, UBE2H, TNFSF15, MALRD1, WFIKKN2, PAX9, BCDIN3D, DNAJC22, ERMAP, APBB1, METTL6, PRTG, ADAMTS13, ZMAT2, SUSD2, MECP2, SYT17, OASL, GNAI1, PYCR2, ADORA2A, ZNF804A,
TUBG2, RFESD, BLK, MORN3, ARMCX5-GPRASP2, SCGB1C2, MAL2, FMOD, RAPGEF3, ZFP2, FRY, CLMP, SLC5A6, BLACAT1, PER2, ALDH3A2, CCN3, TRMT61A, ZNF551, PCDH20, ZNF799, MARVELD1, CYP2S1, EPHB6, PTGS1,
TGM2, ITPK1, DUSP28, ZBTB39, SIAH1, EGR3, AREG, ZNF729, EML5, SH3BP5L, CDV3, THBS1, DHRS2, LIMCH1, GRK5, SHISA2, KSR1, MAFF, PTGES3L, CHMP4C, MAP3K1, PAGE1, TDRP, VAPA, ST3GAL2,
FAM53A, SOCS6, SMIM22, CT55, SH3GL2, CDCA7L, POLR3D, DNAI7, CDC42EP4, CXXC5, ATP8A2, CCDC157, ZSCAN4, NT5C2, SCCPDH, ZKSCAN8, ULK2, LONP2, B4GALNT3, HRK, DCAF12, TBC1D9, IL27RA, MYT1L, RAD21L1,
NAALADL2, ANXA1, HLA-DRA, NUTM2D, ADAMTS10, TWNK, TOR1AIP1, TXNDC16, STS, SMAD7, KIF12, FA2H, MS4A7, TXNL4B, ZNF578, CCNB1IP1, GPC3, CDKN2AIP, ARVCF, EAPP, GGT5, CCDC28A, MCC, RILPL2, BCL2,
CCR7, RGS8, KCNC1, CHIC2, RPL22, ECM1, HECW2, GPR158, TUB, DNAAF11, TMEM74B, MCIDAS, NPNT, TMEM59L, ST7L, IL17D, PTCHD1, GJB2, NEIL2, PCDHB15, WDR48, SPOCK1, NPL, RGS16, FGFR1,
ETV3, IRS2, CYP2W1, ADPRH, PRKAR1B, GOLGA7B, SMKR1, KICS2, C1QTNF6, DCTD, BPNT1, NT5DC3, RALGAPA2, MAGED4, SUMF1, SARAF, RFLNB, CRBN, YPEL2, SH3GLB2, GLUL, SLC25A38, OBSL1, NEK10, FAM171B,
SYNPO, SNCG, SLC25A18, UBE2Z, HERPUD1, CT45A8, CDIPT, GNG12, EOLA2, PYGL, TLE3, FBXO32, PIK3C3, AGBL2, FURIN, HTR1D, CFAP61, LHX1, DRD1, MTRR, MTHFR, ARFRP1, FAM178B, TMEM45B, CDSN,
TMEM178B, MEF2D, ST3GAL4, ZFYVE27, CCDC127, PPIL6, DENND6B, TGFA, SETD9, RIMS1, ST8SIA1, ENDOD1, CDH18, LIN7A, SCGB1D2, SUSD3, BMERB1, ZNF365, CSRNP1, POLR1D, PLGRKT, MYB, CTSF, SNX33, CYP4F8,
IGFBP4, NHEJ1, ADCY9, ETV4, P2RY10, RETREG1, TMPRSS2, HDAC11, SEC11A, GAS2L2, WNT5A, KIF13B, HMGCLL1, UTP25, TAF9B, ARHGEF10L, BAG1, ITPRIPL2, POTEC, C16orf96, SRSF8, SERINC1, FPR3, KCNE4, CERS1,
CDC37L1, RASL10B, MXD1, EGLN3, COQ7, LNX1, IQANK1, NOAZFP, DDO, KLK5, MED10, MED20, H2BC26, SMARCE1, ZNF706, SLITRK3, MAPK8IP2, PLSCR1, IFNGR1, SSH1, KLHDC7A, PRNP, HHATL, CAPN13, IGDCC3,
ABTB1, ZNF350, SH3TC1, FRMD3, BCL2L11, MDH1B, ZG16B, ISY1-RAB43, SSBP2, PGM2L1, BHLHE40, M6PR, DUSP6, ALPL, RRP12, CELF5, PEX5, SEMA3G, PLEKHD1, KLHL24, SMCR8, ELOVL6, MOAP1, NEK9, ENC1,
RASGEF1B, LETMD1, SRCIN1, IVL, ZC4H2, MID1IP1, MAP1LC3B, TPRG1, CARMIL2, CASK, TIGD4, PLSCR4, SEC14L6, PTPN3, SLC22A14, ELP2, RSL24D1, ZNF676, DPP7, RAB6B, PGLYRP2, RARRES1, GPER1, FBLN1, CDC14A,
FKBP10, MYCL, PDE4A, LRRC8C, MCM3AP, CFAP57, CLSTN2, IL1RN, NOB1, RET, HHAT, GPR65, GTF2B, SOD3, ADRA2C, PHLDB2, CAPN8, C17orf58, PRKX, GRIK1, RIOK3, LPAR4, PDCD7, RNF135, UPK2,
SSTR5, ASRGL1, LRRC31, ZNF723, CLBA1, EEF2K, ZIC2, WDR74, NLE1, IRS1, ALKBH1, DOP1B, C8orf48, CCNT1, CYB5D2, EIF3H, PLEKHS1, CX3CR1, NCDN, DNAJA2, KRABD4, TIMP3, PTCH1, SHB, GREB1L,
TRMT5, IRF1, RNF157, CTSL, NGB, RMND5A, RBBP8, DUSP4, CFAP91, ZNF704, RAMAC, MKRN1, HYDIN, DAB2, FOXI3, PNKD, ZNF528, EZR, CRTAC1, NADK, LIPK, MACIR, ACTL8, OCIAD1, SLC1A5,
INPP5K, RIPOR2, TTC36, NIPAL1, EOLA1, RHOBTB1, HAUS1, SPATA6, ENKUR, ADAM28, MAOB, SYT12, ABCC3, SDC2, RPL23, SNRK, MEAF6, CIRBP, ERRFI1, SACK1A, GJD3, SYF2, TMEM50B, CAMK2B, AGBL4,
PSTPIP2, KLF13, YBEY, ANTXR1, SLC16A4, SLC35E2B, EIF4B, NALCN, TTC19, GRAMD1B, RGS12, KCTD2, GADD45A, KLHL21, RHOH, OSGIN2, ACE, TOR1A, BTG1, PTHLH, PAGR1, THBS3, RPF1, TMTC1, PTGER4,
ZNF492, VAMP2, TRIM55, PRTFDC1, MAT2A, GLRB, OLFM1, LRRC49, ACOXL, S100A8, CNST, ADGRF1, ELOVL4, HAP1, ZNF615, ARRDC3, SYP, CYBRD1, ZNF619, GSAP, RUNX2, IFNGR2, PCDHGA5, GBP2, ADIRF,
TUSC3, YIPF4, LAMTOR3, SLC9A8, PCDHGA1, OGT, EBAG9, TERF2IP, GATA4, PNCK, ZNRF2, PITPNC1, PCMTD2, PNMA2, TWIST1, PCTP, PPT2, TIAM1, CREB3L1, SUSD6, UGCG, DNAH5, ZNF561

Down-regulated or lower (1170):
A2ML1, AARSD1, ABCB6, ABCB8, ABCB9, ABCC1, ABCF3, ABHD11, ABR, ACAA1, ACACA, ACAD9, ACADVL, ACBD7, ACLY, ACP3, ACSF2, ACSL1, ACSM1, ACSS3, ACTG2, ADAM11, ADAM15, ADAM19, ADAMTS1,
ADAMTS3, ADAMTS7, ADAMTSL3, ADCY1, ADD3, ADGRB2, ADGRL2, ADH1C, ADIPOQ, ADIPOR2, ADM2, ADSS1, AFAP1, AGFG2, AGMAT, AHNAK2, AIFM1, AIM2, AJUBA, AK1, AK4, AKR1B1, AKR1C2, AKT1, ALAS1,
ALDH1A3, ALOX15, ALOX5, ALPK1, ALPK3, ALYREF, AMOTL1, ANKFN1, ANKIB1, ANKRD1, ANKRD40CL, ANKRD52, ANKRD7, ANKRD9, ANLN, ANXA2, ANXA3, AOPEP, AP1B1, AP2B1, AP4M1, APAF1, APLN, APOL2, AQP3,
ARHGAP18, ARHGAP19, ARHGAP35, ARHGAP42, ARHGAP44, ARHGDIB, ARHGEF10, ARHGEF3, ARHGEF37, ARHGEF38, ARHGEF39, ARHGEF4, ARL4A, ARMCX1, ARMH4, ARPC1A, ASAP3, ASB9, ATAT1, ATP10A, ATP13A5, ATP1B1, ATP5F1B, ATP5MF-PTCD1, ATRNL1,
AURKA, AZGP1, B3GNT3, B3GNT9, B4GALNT1, B4GALT4, BACE2, BAIAP2L1, BCAS1, BCL11B, BDH1, BET1, BHLHA15, BIRC7, BLTP2, BLVRA, BMAL2, BMP7, BNIP3, BOC, BORA, BTG3, BTN3A3, BUB1, BUB1B-PAK6,
C13orf46, C1orf115, C1orf21, C3orf52, C3orf70, C4orf33, C4orf54, C5orf47, C6orf136, C9orf152, CA13, CA5B, CA9, CABYR, CACNA2D1, CACNA2D2, CACNB4, CADM3, CADM4, CALCR, CALD1, CAMK2G, CAMKK1, CAPN2, CAPRIN2,
CARD14, CASP6, CAVIN1, CBX1, CBX2, CC2D2A, CCAR2, CCDC163, CCDC169-SOHLH2, CCDC71L, CCDC9B, CCNF, CCNI2, CCNJL, CD44, CD6, CD82, CDAN1, CDC20, CDC25B, CDCA2, CDCA8, CDH10, CDH15, CDH24,
CDK14, CDKN2B, CDR2, CENPA, CENPI, CENPO, CEP70, CFAP45, CFAP47, CHAC2, CHAF1B, CHCHD3, CHD1L, CHFR, CHRNA5, CHST11, CHST3, CHURC1-FNTB, CKAP2, CKAP2L, CKAP4, CLCA2, CLCN4, CLDN1, CLEC12A,
CLK3, CLMN, CLPB, CLSTN1, CNOT12, CNPY4, CNTFR, CNTN1, COG4, COG5, COL10A1, COL1A1, COL4A5, COL4A6, COL5A1, COL5A2, COL6A2, COPB2, COPS6, COQ2, COQ3, CORIN, COX18, CPNE2, CPSF4,
CRACDL, CRELD2, CRIM1, CRYBB2, CRYBG1, CS, CSF2RA, CSPG4, CSTA, CTBP2, CTNNA1, CTNNAL1, CTNNBL1, CTNND2, CTSC, CTSV, CYB5R2, CYP26B1, CYP27A1, DAAM1, DAB2IP, DAZAP1, DBF4, DBI, DCAF6,
DCP2, DDIT4, DDX23, DDX41, DENND2D, DENND3, DENND5A, DEPDC1B, DHCR24, DHDDS, DHODH, DHRS3, DHTKD1, DHX16, DHX8, DIAPH3, DIDO1, DIP2A, DLGAP5, DMAP1, DNAJB5, DNMT3B, DNMT3L, DOCK11, DOCK4,
DOCK6, DPYSL3, DSE, DSPP, DTD1, DUS4L, DXO, DYNC1I1, DYSF, EBLN1, ECI2, EDN1, EFEMP1, EFNA3, EFNA5, EGF, EGFR, EHF, EIF2AK4, EIF2B4, ELF4, ELMO2, ELOVL2, ELOVL5, ENG,
ENPP1, ENTPD4, EPB41L1, EPB41L3, EPB41L4B, EPS8L2, EPSTI1, ERCC2, ESPL1, ESRP2, ETFDH, ETNPPL, EVA1C, EVI2A, EWSR1, EXOC7, EYA2, EZHIP, FABP6, FADS2, FAH, FAM114A1, FAM133A, FAM184B, FAM185A,
FAM209B, FAM20C, FANCE, FARP1, FASLG, FAT2, FBLIM1, FBXL8, FBXO10, FBXO27, FERMT2, FGFR2, FGFR3, FGL1, FHOD1, FICD, FKBP14, FKBP4, FKBP5, FKBP9, FLII, FLNA, FLNB, FLNC, FLT4,
FNBP1, FOXA1, FOXM1, FRAS1, FRAT2, FSTL3, FSTL5, FUT8, FXR2, FYCO1, GABRQ, GALM, GALNS, GALNT10, GALNT18, GALT, GAPDH, GAS2L3, GATA6, GCNT2, GDF11, GFRA1, GK5, GLDC, GMNC,
GMPPA, GMPPB, GNG11, GNGT1, GNMT, GNPDA1, GNRHR, GOLGA6C, GOLGA6L1, GOLT1A, GORASP1, GOT2, GPC6, GPD1, GPD2, GPM6B, GPR39, GPRASP2, GPRIN1, GPRIN2, GPSM2, GPT2, GPX2, GPX3, GPX8,
GRAMD2B, GRB10, GREM2, GRHL1, GRHL2, GRID2, GRIK4, GRK3, GSC2, GSR, GSTA2, GSTA4, GSTCD, GSTM2, GSTM3, GSTM4, GTF3C2, GTPBP2, GTSE1, GXYLT2, GYG2, GYPB, H1-0, HACD1, HARS1,
HASPIN, HAUS8, HDGF, HDLBP, HECTD3, HEPHL1, HFE, HID1, HIF1A, HJURP, HLA-DQA2, HMGB3, HMGN3, HMGN5, HMGXB3, HMMR, HMOX1, HPGD, HPS3, HROB, HSD17B4, HSPA12A, HSPA2, HTATIP2, HUNK,
HYKK, HYOU1, IARS2, ICOSLG, ID2, ID4, IDH1, IDH2, IFI30, IFNLR1, IFRD1, IFT25, IGSF10, IGSF3, IGSF5, IL17RE, IL1R1, IL32, IL4R, IMMT, INCENP, INHBB, INPP5B, INPP5F, INPPL1,
INSYN2B, INTS8, IPO9, IQGAP3, IRAK3, IRAK4, IRF3, ISY1-RAB43, ITGAL, ITGB2, IVD, IVNS1ABP, JAZF1, JDP2, JPH1, KCNH1, KCNH7, KCNJ8, KCNK5, KCNQ4, KCNS1, KCTD1, KCTD4, KDM1A, KDM1B,
KDM7A, KIAA0513, KIAA1549, KIF13A, KIF18B, KIF1C, KIF20A, KIF22, KIF23, KIF2C, KIF4A, KIFC1, KLF7, KLHL5, KLRG2, KPNA2, KREMEN1, KRT2, L3HYPDH, LAMB1, LAMC1, LARGE1, LARS2, LCNL1, LDHA,
LDHD, LDLRAD4, LEF1, LEMD2, LETM1, LGALS12, LGALSL, LHFPL6, LHX4, LIG4, LIMK1, LIPG, LMNB1, LMO4, LMTK2, LONP1, LOX, LPIN1, LPL, LRCH4, LRG1, LRIG1, LRIG3, LRP11, LRRC14B,
LRRC42, LRRC59, LRRFIP1, LRRK2, LSM14B, LTBP1, LTBR, LYPD3, LYPD6, LZTS3, MACROH2A2, MAN2B2, MAP1LC3BP1, MAP2K6, MAP3K3, MAPK11, MAPT, MARK1, MATN3, MBLAC1, MCCC1, MCEE, MCF2, MCM7, MEGF9,
MELK, MEMO1, MEPCE, METTL3, MFN2, MICALL2, MIGA2, MINAR1, MINDY4B, MIS18A, MKNK1, MKX, MOB3B, MOCOS, MORC1, MORC4, MPG, MPHOSPH9, MPP2, MPP3, MPP7, MROH6, MRPL23, MRPL35, MRPS5,
MRPS9, MST1R, MSTO1, MTA2, MTARC1, MTERF1, MTERF2, MTFR2, MTHFD1, MTHFD1L, MTUS1, MUC20, MYO19, MYO1E, MYRIP, NAAA, NACC2, NADSYN1, NAMPT, NANOG, NAV1, NCAPD2, NCAPG, NCAPH, NCF2,
NDE1, NDRG1, NDUFAF7, NDUFS1, NECTIN1, NEDD4L, NEDD9, NEURL1B, NF1, NFE2L3, NFIB, NFIX, NGLY1, NHSL2, NKD1, NLRP2, NLRP4, NLRP7, NLRP9, NMT1, NMT2, NMU, NNT, NOD2, NOMO1,
NOP9, NOTCH2NLB, NOX5, NPM2, NPRL3, NQO2, NR4A2, NRBP2, NRCAM, NRDC, NREP, NRG4, NSD2, NSF, NT5DC2, NUCB2, NUDT11, NUF2, NUP205, NUP85, NUP88, NUP93, NUPR1, NUSAP1, NXF2B,
NXPH3, NXPH4, NYNRIN, OGDH, OIP5, OLFM4, OLR1, OMG, OR2AG1, OSBPL10, OSTF1, OTOR, OTULINL, P2RX7, P2RY6, P4HA2, PACSIN1, PACSIN2, PAG1, PALLD, PALM2AKAP2, PARD3, PARD3B, PARP1, PASD1,
PBK, PCDH7, PCDHB11, PCDHB16, PCDHB4, PCDHB5, PCDHB6, PCDHGB1, PCDHGC3, PCOLCE2, PCYT2, PDAP1, PDCD4, PDE3A, PDE6A, PDE9A, PDGFB, PDGFC, PDHA1, PDIA5, PDPK1, PDXDC1, PFKFB4, PFKL, PFKM,
PGAM5, PGBD1, PGM1, PGM2, PGP, PHACTR1, PHACTR2, PHF1, PHGDH, PHKA2, PHKG2, PHLDB1, PI4KB, PIAS3, PICK1, PIP4K2C, PIR, PITPNM3, PITRM1, PKIA, PKM, PKP1, PLA2G4F, PLA2G5, PLA2G7,
PLCB3, PLCE1, PLCG1, PLCG2, PLCH1, PLCXD1, PLD2, PLEKHA2, PLEKHA8, PLEKHG3, PLEKHG4B, PLEKHG6, PLK4, PLOD1, PLS3, PMPCB, PNPLA3, POC5, POGLUT3, POLGARF, PON2, PPA2, PPARG, PPARGC1A, PPARGC1B,
PPFIA3, PPM1E, PPP1R18, PPP1R3B, PPP2R2A, PPP2R2C, PPP2R2D, PPP2R3C, PRC1, PRDX1, PREX1, PRKCH, PRKCSH, PRKRIP1, PROSER1, PRPF8, PRR11, PRR15L, PRR27, PRRG1, PSD3, PSMA1, PSMA3, PSMA4, PSMB2,
PSMB6, PSMC2, PSMC3, PSMC5, PSMD1, PSMD11, PSMD2, PSMD3, PSME2, PSORS1C2, PSRC1, PTCD1, PTGES2, PTGFRN, PTK2B, PTK7, PTP4A2, PTPRK, PUS10, PUSL1, PVRIG, PXDN, PXMP4, PXYLP1, QRICH1,
RAB15, RAB19, RAB35, RAB3IL1, RACGAP1, RAD23B, RAD54L, RAET1E, RAI2, RASAL2, RASGRF1, RASGRP1, RBFA, RBM15B, RBM20, RBM46, RBM4B, RBP4, RBPMS2, RCAN1, RDH11, RDH13, REEP1, REEP5, RELCH,
REXO5, RFFL, RFX2, RFX5, RGS2, RHBG, RHOQ, RIGI, RIMKLB, RIMS3, RIN3, RINT1, RIOX1, RIPOR1, RIT2, RNASE1, RNF138, RNF17, RNF182, RNF217, RNF40, RSRC1, RTN4IP1, RUMY2, RUMY3,
RUMY4, RUSC1, SACK1D, SACK1G, SAMD9L, SAMHD1, SAP130, SAP30BP, SARS2, SASH1, SATB1, SCARB1, SCARF2, SCD, SCMH1, SCML1, SCML2, SCPEP1, SCUBE2, SDC1, SDHA, SDSL, SEC14L3, SEC16A, SEC24C,
SEC31A, SECTM1, SEL1L3, SELENBP1, SELENON, SEM1, SEMA6A, SEPTIN6, SEPTIN8, SERPINA1, SERPINI1, SF3B2, SGMS1, SGO1, SH3BP4, SH3RF2, SHCBP1, SHISA9, SHOC2, SHROOM1, SIAH2, SIRPA, SKIC2, SLAMF9, SLC12A7,
SLC12A9, SLC16A14, SLC16A9, SLC1A1, SLC1A3, SLC22A16, SLC22A5, SLC23A1, SLC25A13, SLC25A28, SLC25A35, SLC26A6, SLC27A6, SLC2A6, SLC30A3, SLC35F2, SLC37A1, SLC38A1, SLC38A12, SLC39A7, SLC3A2, SLC43A2, SLC43A3, SLC4A9, SLC5A5,
SLC6A6, SLC7A5, SLC9A2, SLC9A7, SLFN13, SLITRK5, SLPI, SLTM, SMARCA1, SMARCAL1, SMOX, SMTN, SMURF1, SMYD2, SNTA1, SNTB1, SNX7, SOAT1, SOAT2, SOCS1, SORCS1, SORD, SOWAHA, SPA17, SPAG5,
SPATS2, SPIRE2, SPMIP5, SPNS2, SPNS3, SPOCD1, SPRR3, SPSB1, SPTB, SPTLC3, SRGAP2, SRGAP2B, SRP68, SRPK2, SRRT, SRSF4, SSX4B, ST6GAL1, STARD4, STAT3, STAT6, STC1, STEAP3, STIL, STIM2,
STIP1, STK17A, STK39, STOM, STRADB, STX2, SULT1A3, SUN1, SYNJ2, SYNM, SYPL1, SYT16, TACC1, TACC3, TAF6, TBC1D1, TBC1D16, TBC1D7, TCEAL9, TCF25, TDRD5, TEAD4, TECPR1, TENM2, TENM3,
TENT5D, TESK1, TESK2, TET1, TEX13C, TGFB2, TGFB3, TGFBI, THAP8, THEMIS2, TIGD2, TIGIT, TIMM44, TJP2, TKT, TLN2, TMEM106A, TMEM138, TMEM151B, TMEM168, TMEM169, TMEM214, TMEM268, TMEM278, TMEM37,
TMEM52B, TMPRSS3, TMT1A, TNFAIP3, TNFRSF11A, TNPO3, TNS3, TOMM40, TOP2A, TOPAZ1, TOX4, TP53BP2, TP53INP2, TPM1, TPM4, TPMT, TPST1, TPTE, TPX2, TRAM1L1, TRAM2, TRAP1, TRAPPC14, TRIM16, TRIM25,
TRIM26, TRIM3, TRIM38, TRIM5, TRIM6-TRIM34, TROAP, TRPC6, TRPV4, TSLIG3A, TTC22, TTC39B, TTC7A, TTK, TTYH1, TUBA1C, TUBB, TUBGCP2, TUBGCP4, TULP3, TXNRD1, TYRO3, U2AF1L4, UAP1L1, UBA6, UCHL1,
UNC119, UNC13B, UQCRC2, UQCRFS1, USB1, USF1, USP28, USP32, USP43, USP54, VARS1, VASH2, VAV1, VCAN, VCL, VCP, VEGFD, VEPH1, VLDLR, VPS45, VPS50, VPS8, VTCN1, WDFY2, WDR41,
WDR62, WDR91, WIPF3, WIPI1, WLS, WRAP53, WSB2, WWC2, WWC3, XG, XPNPEP1, XXYLT1, XYLT2, YBX2, ZBTB18, ZBTB25, ZC3H12C, ZCCHC2, ZCCHC24, ZFAND4, ZG16, ZIC3, ZIK1, ZKSCAN1, ZKSCAN5,
ZNF185, ZNF25, ZNF260, ZNF274, ZNF3, ZNF385A, ZNF385B, ZNF433, ZNF469, ZNF560, ZNF608, ZNF618, ZNF630, ZNF695, ZNF701, ZNF722, ZNF75D, ZNF93, ZSCAN10, ZSCAN21
